Compound: S-propranolol
Species: Homo sapiens
Database: DSigDB
Evidence: expression signature from Connectivity Map microarrays

Up in MCF7 cells (1):
S100A8

Up in PC3 cells (2):
RAD23B RPL37A
